Organism: Homo sapiens
Source: Enrichr library RummaGEO DrugPerturbations 2025
Set type: genes differentially expressed after treatment with a drug or compound
Resource: https://rummageo.com/

Up-regulated or higher (1170):
AAR2, AASDHPPT, ABCF1, ABCF2, ABHD17A, ABHD4, ABT1, ACAD8, ACAP3, ACD, ACOT9, ACTR8, ADAT1, ADGRE5, ADGRG4, ADM5, ADPGK, ADPRS, ADRM1, AEN, AFG2B, AIFM2, AIMP1, AIRIM, AJM1,
AKAP17A, AKIRIN1, ALAS1, ALG1, ALG11, ALG2, ALG5, ALKBH5, ALKBH8, ALOX12, ANAPC13, ANGEL2, ANGPTL8, ANKRD49, ANKRD54, ANKRD9, ANP32E, ANXA2R, AOC2, AP2M1, AP3B2, AP4B1, AP5Z1, APLP1, APOBEC3B,
APOL2, ARCN1, ARF4, ARFIP2, ARHGAP1, ARHGAP45, ARHGEF1, ARID3B, ARIH2, ARL14, ARL14EP, ARL6IP1, ARMC6, ARMC7, ARMH2, ARPC5L, ARRDC2, ARRDC4, ASB6, ASCC2, ASF1B, ASTE1, ATAD3A, ATAD3B, ATAT1,
ATF3, ATG101, ATG13, ATG4A, ATMIN, ATP6V0A2, ATP6V0C, ATP6V0D1, ATPAF2, ATXN1L, AURKA, B3GNT4, B4GALT7, BABAM1, BAG5, BAHD1, BAZ1B, BCAS2, BCL7B, BCS1L, BECN1, BET1L, BLOC1S2, BLZF1, BMS1,
BOD1, BPNT1, BRAT1, BRCA2, BRD10, BRD2, BRD8, BRPF3, BRSK1, BTBD1, BTG3, BTN2A1, BTN2A2, BUD13, C11orf24, C12orf60, C15orf40, C17orf67, C19orf25, C19orf67, C19orf85, C1orf122, C1orf210, C1orf216, C1orf52,
C1QTNF5, C2CD2L, C2orf78, C3orf52, C5orf15, C5orf24, C6orf136, C6orf52, C8orf33, C9orf40, CA14, CALU, CAMTA2, CASKIN2, CBFB, CBLL1, CCAR2, CCDC106, CCDC117, CCDC137, CCDC142, CCDC169, CCDC169-SOHLH2, CCDC38, CCDC9,
CCHCR1, CCL24, CCL3, CCND2, CCND3, CCNE2, CCNJ, CCNO, CCP110, CCT6A, CCZ1B, CD320, CD3E, CD83, CDC25A, CDC42EP1, CDC6, CDCA3, CDCA5, CDH24, CDK2, CDK5R1, CDK9, CDKN2B, CDKN2C,
CDR2, CEBPZ, CENPO, CENPT, CENPV, CEP164, CEP295, CFAP251, CFAP410, CFAP58, CFAP68, CFHR1, CGN, CHEK1, CHMP1A, CHMP1B, CHMP7, CHORDC1, CHRFAM7A, CIAO1, CIAPIN1, CIB2, CKAP2, CLBA1, CLDN15,
CLDN6, CLDN7, CLEC2L, CLK3, CLPP, CLSPN, CMC4, CMTM6, CNKSR1, CNST, CNTROB, COG3, COL9A3, COLEC12, COMMD3-BMI1, COMMD4, COMMD5, COQ10A, COQ4, COQ6, CPHXL2, CPNE8, CPT2, CRCP, CREBL2,
CRELD1, CREM, CRLF1, CRLF2, CRLS1, CRTC2, CRY2, CRYGC, CRYGS, CSF3, CSRNP2, CSRP1, CSTB, CSTF2, CTDNEP1, CTNNAL1, CTR9, CTSV, CXCL11, CXXC1, CYB561D2, CYLD, CYP1A1, DAXX, DBN1,
DBNDD2, DCAF13, DCLRE1A, DCP1B, DDIAS, DDX11, DDX19A, DDX19B, DDX23, DDX24, DDX27, DDX39A, DDX41, DDX49, DDX55, DDX56, DENND5B, DGCR6L, DGKZ, DHRS11, DHX16, DHX34, DHX38, DLL4, DNAJA1,
DNAJB9, DNAJC25, DNAJC9, DNTTIP2, DOHH, DOK3, DPF1, DPF2, DPH2, DPH3, DPH7, DPM1, DSN1, DUS1L, DUS3L, DUS4L, DUSP16, DUSP8, DVL3, DYNC1LI1, DZIP1, E2F1, E2F2, E2F4, EAF1,
ECM1, ECSIT, EDC3, EDC4, EDDM13, EEF1AKMT3, EGFL7, EI24, EIF1AD, EIF2B1, EIF2B2, EIF3B, EIF3C, EIF3J, EIF3M, EIF4G1, EIF4G2, EIF5, EIF5AL1, ELAC2, ELOA, ELP5, EMC7, EMD, ENC1,
ENHO, ENO3, ENTR1, EPB41L2, EPHA10, ERAL1, ERCC6, ERI2, ERVK3-1, ESCO2, ETF1, ETS1, EXOSC2, EXOSC5, EXOSC6, EXOSC8, F12, F2RL1, FAF2, FAM219A, FAM219B, FAM50B, FAM53C, FANCD2OS, FARSA,
FASTKD5, FBH1, FBXL6, FBXO22, FBXO5, FBXW5, FCER2, FEN1, FERMT3, FERRY3, FGF14, FGF9, FGFR1OP2, FICD, FKBP10, FKBP15, FLII, FLVCR1, FMNL1, FMNL3, FOSL1, FOXD1, FOXJ2, FOXM1, FOXO3B,
FOXO4, FOXR2, FOXRED1, FSCN1, FSD1, FST, FSTL3, FTSJ3, FUNDC2, FXR2, FYRD1, GALNT14, GARIN4, GBA2, GCC1, GDI1, GET4, GIMD1, GINS3, GJA3, GLRX5, GLS2, GMNN, GNAI2, GNL1,
GNL2, GOLT1B, GORASP1, GOSR2, GPALPP1, GPATCH11, GPATCH3, GPN2, GPRIN1, GPS2, GRINA, GRPEL2, GSK3A, GTF3C4, GTPBP4, H2AC11, H2AC12, H2AC4, H2AX, H2BC15, H2BC4, H2BC5, H3C7, H4C15, HACD1,
HAP1, HARS1, HASPIN, HBEGF, HCCS, HDIP1, HELB, HGS, HINFP, HIP1R, HLA-DRB5, HMGN4, HNRNPA0, HNRNPM, HOXA7, HOXB3, HOXC9, HSD11B2, HSD3B7, HSH2D, HSPH1, HTRA2, HYCC1, HYLS1, HYOU1,
ICAM1, IDH3A, IDS, IER5, IFI27L1, IFIT5, IFNL1, IFRD1, IFT20, IFT46, IKBKG, IL11, IL13RA2, IL23A, IL6ST, INAFM2, ING3, ING4, INTS13, INTS15, INTS5, INTS6, IP6K1, IPO13, IRAK1,
IRX5, ITFG2, ITGAE, ITM2C, ITPKA, JMJD6, JOSD1, JOSD2, JUN, KAT2A, KAT2B, KBTBD8, KCNJ18, KCNN4, KCTD13, KCTD2, KCTD3, KDELR2, KEAP1, KIAA1191, KIF20B, KIF22, KIFBP, KLC3, KLF4,
KLHL11, KTI12, KXD1, LACC1, LACTB, LATS2, LIF, LMAN2, LRIF1, LRRC47, LRRC57, LRRC8A, LRRC8E, LRWD1, LSG1, LYRM2, LZTS3, M6PR, MACC1, MAFF, MAGEA12, MAGEB6, MAGI1, MAML1, MAN2A2,
MAP1LC3B, MAP1S, MAP3K13, MAP3K14, MAP7D1, MAPK7, MAPRE1, MASTL, MAT2B, MBD1, MCAM, MCFD2, MCM10, MCM3, MCM3AP, MCM5, MCM7, MCTS1, MDC1, MED17, MED29, MED31, MED4, MED6, MEIS3,
MELTF, MEPCE, MESD, METTL13, METTL3, METTL6, MFAP1, MFNG, MGAT4B, MIB2, MICAL1, MIMS2, MIS12, MISP3, MKRN3, MLF2, MMP14, MMP19, MOAP1, MOCS3, MOGAT1, MON1B, MORC4, MPC1L, MPHOSPH10,
MPV17L2, MRI1, MRM2, MRM3, MROH6, MRPL38, MRPL43, MRPL50, MRPS11, MRPS18B, MRPS2, MRPS31, MRS2, MSANTD3, MSANTD4, MSX1, MSX2, MTERF1, MTG2, MTNAP1, MTRF1, MTURN, MUC12, MUC17, MXD1,
MXD4, MYL11, NAIF1, NANP, NAPG, NAPRT, NARS1, NAT8, NBPF10, NCAPH2, NCDN, NCOA4, NCOA5, NECAP1, NEIL1, NELFCD, NEURL1, NEURL4, NFE2L3, NFKB2, NGDN, NIP7, NIPA1, NIPAL1, NKAPD1,
NME1-NME2, NMUR2, NOC2L, NOCT, NOG, NOL11, NOL8, NOLC1, NOM1, NOP14, NOP2, NOP56, NPLOC4, NPRL2, NR2C2AP, NR2F1, NR4A1, NR4A2, NSMF, NSUN5, NT5DC2, NUP42, NXF1, NXPH4, OAZ2,
OGFOD1, OGFR, OPTN, OR2I1, ORC6, OSR2, P3H2, PACC1, PAIP2, PAK1IP1, PALB2, PANX1, PARP6, PAXX, PCBP1, PCED1A, PCNA, PCSK7, PDCD11, PDCD2L, PDCD7, PDE4DIP, PDLIM7, PDXP, PEX12,
PEX5, PGAM5, PGBD1, PHF19, PHKG2, PICK1, PIGT, PIGW, PKMYT1, PLEKHO2, PLIN4, PLOD3, PLPP5, PMAIP1, PMS2, PNO1, PNPLA2, POFUT1, POFUT2, POLE3, POLR2C, POLR2M, POLR3C, POLR3D, POMGNT2,
PPAN-P2RY11, PPCDC, PPIF, PPM1G, PPM1K, PPP1R11, PPP1R18, PPP1R26, PPP1R35, PPP1R9B, PPP2R5A, PPP3CA, PPP6C, PRELID1, PRELID3A, PRICKLE1, PRKAB1, PRMT5, PROB1, PROZ, PRPF38B, PRPF4, PRR14, PRR7, PRSS27,
PSMB6, PSMC2, PSMC4, PSMC5, PSMD12, PSMD13, PSMD2, PSMD3, PSMG3, PTK6, PTPRG, PTRH2, PUF60, PUS3, PYDC1, RAB22A, RAB6B, RABGEF1, RAET1L, RAMAC, RANBP6, RASGEF1A, RASSF1, RBM15, RBM15B,
RBM22, RBM48, RBSN, RCC1L, RECQL, RECQL4, RELL2, RELT, RER1, RFC2, RFK, RHBDD2, RHBDD3, RHEBL1, RHNO1, RHOB, RHOT2, RIC8A, RINT1, RIOK1, RIOK2, RIPOR1, RLN3, RMDN3, RMND5B,
RNASE7, RNASEH1, RNASEH2B, RNF11, RNF114, RNF141, RNF166, RNF25, RNF40, RNF6, RNMT, RNPS1, RP9, RPA4, RPAP1, RPF1, RPL7L1, RRM2, RRN3, RRP12, RRP8, RTP3, RUSC1, SACK1D, SACK1F,
SALL2, SAMD9, SAMHD1, SAP30BP, SAR1A, SART1, SBDS, SCAF1, SCAND1, SCO1, SCUBE2, SDC4, SDCBP, SDF4, SDHD, SEC13, SEC14L3, SEC22B, SEC23B, SEC61A1, SENP3, SEPHS2, SERINC3, SETDB2, SETMAR,
SF3A1, SF3A3, SF3B4, SFXN3, SGSM1, SGTA, SH2D3A, SH2D5, SHCBP1, SHLD3, SHOX2, SIGIRR, SIK3, SIRT7, SKA3, SLC10A3, SLC25A15, SLC25A21, SLC25A25, SLC25A30, SLC25A41, SLC25A46, SLC30A9, SLC35A4, SLC35E4,
SLC35G6, SLC35H1, SLC38A3, SLC39A13, SLC4A2, SLC52A2, SLC6A8, SLC7A6OS, SLC7A8, SMARCA1, SMCR8, SMG8, SMIM12, SMIM3, SMYD2, SNAPC4, SNIP1, SNRPB, SNRPN, SNURF, SNX15, SNX19, SNX8, SOCS2, SOX15,
SP6, SPAG1, SPAM1, SPART, SPATA2, SPDYE1, SPHK1, SPSB3, SPTY2D1, SRPRA, SSNA1, STAMBP, STARD3, STARD3NL, STK4, STX11, SUGT1, SUPT20H, SUPT5H, SURF1, SURF4, SURF6, SUV39H2, SYDE1, SYS1,
TADA2B, TAF5, TAF7, TAF9, TAF9B, TAOK2, TAS1R3, TATDN3, TBC1D20, TBC1D3D, TBCC, TCEA2, TCF19, TCOF1, TCTA, TDP2, TEDC2, TEPSIN, TERF2IP, TES, TEX261, TFAM, TFB2M, TFCP2L1, TGFB1,
TGIF2, THAP10, THAP2, THBS1, THOC5, THUMPD3, TIMCC, TIMM10B, TIMM44, TIPIN, TLCD5, TLE2, TLE3, TLNRD1, TLR6, TM4SF19, TMEM11, TMEM115, TMEM128, TMEM129, TMEM167A, TMEM184C, TMEM203, TMEM214, TMEM222,
TMEM265, TMEM33, TMEM60, TMEM62, TMUB1, TMUB2, TMX4, TNFRSF10A, TNFRSF10D, TNFRSF12A, TNFRSF4, TNFSF13, TNFSF15, TNFSF18, TNIP2, TNK1, TNPO2, TOMM34, TOMM70, TOP3A, TOR1A, TOR1AIP2, TOR1B, TOX4, TP53,
TP53I13, TP53INP2, TP53RK, TPD52L2, TRAPPC14, TRAPPC4, TRIM26, TRIM27, TRIM28, TRIM36, TRIM39, TRIM59, TRIM7, TRIM8, TRMT2A, TRMT6, TRMT61A, TRMU, TRPM2, TRPV2, TRPV6, TSC22D1, TSEN54, TSLIG2, TSPAN17,
TSPYL2, TSR1, TSSC4, TTF1, TTPAL, TUBA1A, TUBB2A, TUBGCP5, TWIST1, TWNK, TXLNA, TXNL4B, UBE2G2, UBE2J2, UBE4A, UBFD1, UBL7, UBR7, UCN, UFD1, UFM1, UHRF2, UIMC1, ULK3, UNC119,
UQCC1, URGCP, URM1, UROD, USP17L2, USP19, USP36, USP5, UTP14A, UTP15, UTP4, VAMP1, VAMP2, VARS2, VIM, VMA12, VMO1, VPS11, VPS16, VPS18, VPS26B, VPS33A, VPS45, VPS4B, VPS53,
WASHC2A, WASHC2C, WBP11, WBP2, WBP4, WDCP, WDR3, WDR45, WDR46, WDR53, WDR55, WDR73, WDR77, WDR86, WIZ, WNK4, WRAP53, XRCC3, YAE1, YIPF2, YKT6, YRDC, YTHDF1, YWHAH, ZAR1L,
ZBED11, ZBED8L, ZBTB39, ZBTB43, ZBTB6, ZC3HC1, ZDHHC4, ZFAND2A, ZFP41, ZFP62, ZFP69, ZFPM1, ZFYVE19, ZFYVE27, ZKSCAN5, ZNF101, ZNF117, ZNF134, ZNF138, ZNF165, ZNF184, ZNF200, ZNF23, ZNF257, ZNF260,
ZNF263, ZNF266, ZNF300, ZNF304, ZNF316, ZNF317, ZNF32, ZNF322, ZNF343, ZNF35, ZNF354A, ZNF365, ZNF367, ZNF384, ZNF391, ZNF394, ZNF417, ZNF425, ZNF428, ZNF44, ZNF441, ZNF446, ZNF460, ZNF510, ZNF512B,
ZNF514, ZNF530, ZNF547, ZNF548, ZNF550, ZNF551, ZNF557, ZNF562, ZNF580, ZNF585A, ZNF587B, ZNF598, ZNF623, ZNF641, ZNF646, ZNF655, ZNF669, ZNF670, ZNF679, ZNF680, ZNF684, ZNF689, ZNF697, ZNF703, ZNF707,
ZNF716, ZNF718, ZNF749, ZNF771, ZNF772, ZNF778, ZNF787, ZNF789, ZNF800, ZNF805, ZNF891, ZNF92, ZPR1, ZSCAN12, ZSCAN2, ZSCAN23, ZSWIM1, ZSWIM3, ZSWIM8, ZYX

Down-regulated or lower (456):
AASDH, ABCC1, ACACA, ACLY, ACSL1, ACTN1, ADAM10, ADAM19, ADAM9, ADH7, ADSS1, AGAP1, AGPAT3, AHI1, AJUBA, AK5, ALCAM, ALDH1A3, ALDH2, ALDOC, ANK2, ANKRD27, ANKRD50, ANO6, ANTXR1,
ANXA8L1, AP5M1, APP, ARF6, ARHGAP29, ARHGAP35, ARHGEF9, ARID5B, ARL4C, ARL5A, ARPIN-AP3S2, ASAP3, ASPH, ATP11C, ATP2A2, ATP2B4, ATRN, ATXN1, BACE2, BBS2, BCL6, BEX2, BMPR2, BNIP3L, BTN3A3,
C1S, C2CD2, CAB39, CAMK2D, CAPN1, CARD16, CASK, CAVIN2, CCDC80, CCDC88A, CCND1, CD164L2, CD47, CDC73, CDK20, CFB, CFH, CHD6, CKAP4, CLASP1, CLCA2, CLIC4, CLMN, CLSTN1, COBLL1,
COL12A1, COL27A1, COL4A5, CORO2A, CORO6, CPT1A, CRAT, CRTAP, CRYBG1, CSTPP1, CTDSP2, CTNNA1, CTNND1, CTNND2, CTSB, CTSC, CTSF, CYB5R3, CYP1B1, CYP26A1, CYP4F3, DAAM1, DAG1, DAND5, DAPL1,
DBT, DDHD1, DDX60L, DGKA, DHCR24, DIP2B, DLG1, DLG5, DLX5, DLX6, DNAJC13, DNMT3A, DOP1B, DPPA2, DPYD, DSPP, EFR3A, EGFR, EHD2, EHMT1, EIF4E3, EIF4G3, ELMO3, ELP2, EML4,
EN1, ENAH, ENOSF1, EPB41, EPHB2, ERAP2, ERC1, ESRP1, ESYT2, EXOC2, EXOC4, EXT1, F11R, FAT1, FBLN1, FERMT2, FHIP1A, FMNL2, FNDC3B, FTH1, FUOM, FYB1, GABRE, GALNT1, GALNT2,
GALNT3, GAREM1, GFPT2, GLB1, GLG1, GLI3, GNAQ, GNB1, GOLIM4, GPNMB, GPR156, GPRASP2, GRAMD4, GSTT2B, HACE1, HADHA, HDAC6, HDLBP, HEYL, HIP1, HLCS, HMGCLL1, HOMER2, HPGD, HPS3,
HS3ST3A1, HSD17B12, HSD17B4, HTRA1, HUWE1, ID1, ID4, IGF1R, IGF2BP3, IL17RD, IL1RAP, ING3, IPO9, IQGAP1, IRF6, IRX2, ITGA3, ITGA6, KCNC3, KDM5B, KIAA0040, KIAA0586, KIF7, KITLG, KLF13,
KLF7, KLHL5, KLK10, KLRG2, KREMEN1, KSR1, KTN1, LAMA4, LAMB1, LAMC1, LAMC2, LGR4, LMBR1, LOC102724560, LPAR1, LPCAT1, LPGAT1, LPP, LRBA, LRIG3, LRRC32, LYN, MAGEA9B, MAGI3, MAML2,
MAN1A1, MAN2A1, MAOA, MAP3K4, MAP4, MAPK14, MBNL1, MBOAT2, MCC, MCTP2, MEAK7, MED25, MEGF8, METTL15, MIA3, MIB1, MID1IP1, MOCOS, MPP7, MPZL1, MSMO1, MSN, MTARC1, MTLN, MYC,
MYH14, MYO10, MYOF, NADSYN1, NAT10, NBAS, NCOA3, NCOR1, NEUROG1, NIN, NINJ1, NKX2-1, NLN, NNT, NOMO2, NPHP3, NR2E1, NR2F2, NRDC, NTN4, OGDH, OGFRL1, OOEP, OSBP2, OSBPL9,
PACSIN2, PBX1, PCBP2, PCDHB16, PCNX2, PCSK5, PCYOX1, PDCD6, PDE9A, PDK3, PEX14, PICALM, PITRM1, PKDCC, PKP4, PLEKHA2, PLXNA2, POLR1A, PPFIA1, PPM1A, PPP1R12B, PRG2, PRKAA2, PRKCH, PRKDC,
PROSER3, PSD3, PTGFRN, PTK7, PTPN20, PTPRA, PTPRK, PTPRS, PYGL, R3HDM1, R3HDM2, RAB3GAP1, RAI14, RALGAPA2, RALGPS2, RAMP1, RAP1GDS1, RAPGEF1, RAPGEFL1, RARG, RCC2, RCOR3, REPS1, RHOBTB3, RND3,
RNGTT, ROBO1, RPRD1A, RPRD2, RPS6KA3, RPTOR, RTL8B, RWDD4, RXRA, RYK, SAMD12, SAMD13, SAMM50, SBF2, SCAF8, SCD, SCPEP1, SDR16C5, SEL1L3, SEPTIN9, SERINC5, SERPINE2, SESN3, SETBP1, SETDB1,
SGCB, SH2B3, SH3RF3, SHROOM3, SIMC1, SLC25A6, SLC39A10, SLC44A1, SLC44A5, SLC4A7, SLC7A5, SLC9A7, SLITRK6, SMAD1, SMAP1, SMARCC1, SMCHD1, SMOX, SMTNL2, SND1, SNN, SORBS2, SORL1, SP140L, SPCS3,
SPTLC2, STAC, STEAP3, STK24, STK39, STX17, SVEP1, SVIL, SYNE2, SYT17, SYT2, SYTL1, TAC4, TACC2, TANC1, TAOK3, TBX20, TC2N, TCAF1, TCEA1, TCF12, TCF20, TENM3, TGFBI, TGIF1,
THBD, TINCR, TKT, TMEM123, TMEM135, TMEM65, TMEM9, TMOD1, TNFRSF21, TNKS, TNS3, TOM1L2, TP63, TRAP1, TRAPPC9, TRERF1, TRIB1, TRIO, TRPM4, TSPAN1, TSPAN9, TTLL7, TWIST2, UBB, UBE2H,
UBE3B, UBR3, UGT8, USF2, USP14, USP32, USP40, USP48, USP9X, UST, UTRN, VAC14, VAX1, VCL, VPS13D, VWA8, WASF2, WASHC5, WDR19, WFDC2, WNT9A, XCL1, XPR1, XXYLT1, YAP1,
ZBED6, ZKSCAN2, ZMYM4, ZNF397, ZNF704, ZSCAN30

Set: GSE229973 4 V 7 CISPLATIN HUMAN
Study: GSE229973
